LJP005 HS578T 24H-crizotinib-10
Homo sapiens, Enrichr library LINCS L1000 Chem Pert

Set type: genes differentially expressed after treatment with a drug or compound
Resource: https://clue.io/

Up-regulated or higher (82):
EVI2A, IGFBP6, DUSP6, RPL31, TPSAB1, GPX4, SOX9, ETV1, PEG10, TPSB2, P4HTM, GRN, CDC25B, SLC1A3, LDLR, LMO3, DUSP4, FLOT2, CUTA, PHYH, FADS1, FADS2, VAT1, ARMCX6, H2BC12,
COL6A1, H2AC6, EBP, SLC2A6, CYP51A1, SCD, FDFT1, MAGED1, FOXO4, STXBP1, FZD7, FDPS, CDK19, ARMCX1, CHI3L1, LSS, GNB5, HMGCS1, SCGB1D2, NEU1, TMEM97, SYNE3, SYNGR3, VAV3, CCNG2,
SOD2, INSIG1, GEM, TOP2A, CTSK, WDTC1, ANKRD10, PTN, DUSP22, NPC1, NPC2, PKIG, GALNT14, DHCR7, RABAC1, NFIL3, SCGB2A2, FCER1A, HSD17B7, ACAT2, TSC22D3, CHRDL1, HMG20B, MSMO1, HMGCR,
MFGE8, FBLN1, RAC2, PLPP3, IDI1, AHNAK2, LPIN1

Down-regulated or lower (103):
IGFBP7, SERPINA1, EFEMP1, PCSK1, EIF5A, LIMCH1, COL3A1, ID1, RPS11, MYBL2, ALDH1A3, MICAL2, CREB1, TPM1, PMAIP1, GADD45B, LIMS1, GPX2, BCAT1, KRT8, STAT1, VAPB, ATP1B1, FGFR3, SERPINE1,
MCL1, GTPBP8, DSP, CSRP1, COL5A1, EDN1, IGKC, PAWR, KRT18, SEL1L3, PLOD2, HSPA2, CTPS1, STK10, ANXA3, GNAS, F3, COL5A2, NEDD9, CALD1, INHBA, SFPQ, ALCAM, BNIP3, CDK6,
CAST, SULF1, COL4A1, TGFBI, SERBP1, CDH2, RGS5, HES1, ALDH1A1, FABP5, KRT7, CEMIP2, CXCL12, MYCBP, DLC1, ADM, ACTA2, EIF2S1, BGN, GINS2, TF, WARS1, SAMD4A, TGFB2, LAP3,
HELLS, DKK1, CCL2, PLS3, PGK1, CEMIP, SRSF1, FILIP1L, MTHFD2, BAMBI, CCN2, SRSF6, USP1, PTGIS, PALLD, GBP1, NUAK1, CADM1, LYZ, THBS1, ID3, S100P, CD93, LOX, BEX1,
LMCD1, RRM2, TAGLN
